# Medroxyprogesterone acetate_A-427

Organism: Homo sapiens
Source: Harmonizome dataset Tahoe Therapeutics Tahoe 100M Perturbation Atlas
Set type: drug perturbation
Association: gene-drug perturbation associations by differential expression of gene following drug perturbation
Measurement: gene expression by RNA-seq

Medroxyprogesterone acetate perturbation in A-427 cell line (Tahoe Therapeutics)

Increased expression (100):
- GAPDH (glyceraldehyde-3-phosphate dehydrogenase)
- EEF1G (eukaryotic translation elongation factor 1 gamma)
- SCD (stearoyl-CoA desaturase)
- HSP90AA1 (heat shock protein 90 alpha family class A member 1)
- ACTG1 (actin gamma 1)
- NLGN1 (neuroligin 1)
- PGK1 (phosphoglycerate kinase 1)
- YAP1 (Yes1 associated transcriptional regulator)
- ERO1A (endoplasmic reticulum oxidoreductase 1 alpha)
- PDE4D (phosphodiesterase 4D)
- NHSL1 (NHS like 1)
- RRM2 (ribonucleotide reductase regulatory subunit M2)
- SERPINB2 (serpin family B member 2)
- ASPH (aspartate beta-hydroxylase)
- PDIA3 (protein disulfide isomerase family A member 3)
- HMGA2 (high mobility group AT-hook 2)
- EGR1 (early growth response 1)
- LDHA (lactate dehydrogenase A)
- TFPI (tissue factor pathway inhibitor)
- DCBLD2 (discoidin, CUB and LCCL domain containing 2)
- LDHB (lactate dehydrogenase B)
- P4HB (prolyl 4-hydroxylase subunit beta)
- EEF2 (eukaryotic translation elongation factor 2)
- CCN2 (cellular communication network factor 2)
- TUBA1B (tubulin alpha 1b)
- ENO1 (enolase 1)
- NR5A2 (nuclear receptor subfamily 5 group A member 2)
- PITPNC1 (phosphatidylinositol transfer protein cytoplasmic 1)
- MYL12A (myosin light chain 12A)
- TPI1 (triosephosphate isomerase 1)
- TGM2 (transglutaminase 2)
- IMMP2L (inner mitochondrial membrane peptidase subunit 2)
- HSP90B1 (heat shock protein 90 beta family member 1)
- WNK1 (WNK lysine deficient protein kinase 1)
- TUBA1C (tubulin alpha 1c)
- STIP1 (stress induced phosphoprotein 1)
- CRIM1 (cysteine rich transmembrane BMP regulator 1)
- MMP12 (matrix metallopeptidase 12)
- PHLDA1 (pleckstrin homology like domain family A member 1)
- SEMA3C (semaphorin 3C)
- AGAP1 (ArfGAP with GTPase domain, ankyrin repeat and PH domain 1)
- MYADM (myeloid associated differentiation marker)
- CALR (calreticulin)
- POTEF (POTE ankyrin domain family member F)
- BCHE (butyrylcholinesterase)
- SPTBN1 (spectrin beta, non-erythrocytic 1)
- HMGA1 (high mobility group AT-hook 1)
- PKM (pyruvate kinase M1/2)
- RPS26 (ribosomal protein S26)
- RPL9 (ribosomal protein L9)
- MACF1 (microtubule actin crosslinking factor 1)
- MKI67 (marker of proliferation Ki-67)
- FAT4 (FAT atypical cadherin 4)
- ARPC5 (actin related protein 2/3 complex subunit 5)
- PCDH9 (protocadherin 9)
- CUBN (cubilin)
- FAT1 (FAT atypical cadherin 1)
- LPP (LIM domain containing preferred translocation partner in lipoma)
- HSPA8 (heat shock protein family A (Hsp70) member 8)
- VDAC1 (voltage dependent anion channel 1)
- BIRC3 (baculoviral IAP repeat containing 3)
- RTN4 (reticulon 4)
- EHBP1 (EH domain binding protein 1)
- RHOA (ras homolog family member A)
- OLR1 (oxidized low density lipoprotein receptor 1)
- TMEM41B (transmembrane protein 41B)
- CLTC (clathrin heavy chain)
- GCG (glucagon)
- TRIO (trio Rho guanine nucleotide exchange factor)
- PRDX1 (peroxiredoxin 1)
- TRA2B (transformer 2 beta homolog)
- C6orf62 (chromosome 6 open reading frame 62)
- BABAM2 (BRISC and BRCA1 A complex member 2)
- PRKCE (protein kinase C epsilon)
- ANXA1 (annexin A1)
- SMC4 (structural maintenance of chromosomes 4)
- FGFR1 (fibroblast growth factor receptor 1)
- ANKRD17 (ankyrin repeat domain 17)
- EIF4G2 (eukaryotic translation initiation factor 4 gamma 2)
- RPS2 (ribosomal protein S2)
- NAV3 (neuron navigator 3)
- RABGAP1L (RAB GTPase activating protein 1 like)
- TPM3 (tropomyosin 3)
- RNF213 (ring finger protein 213)
- NFE2L1 (NFE2 like bZIP transcription factor 1)
- CTNNA1 (catenin alpha 1)
- UAP1 (UDP-N-acetylglucosamine pyrophosphorylase 1)
- TPM4 (tropomyosin 4)
- KCMF1 (potassium channel modulatory factor 1)
- BNIP3 (BCL2 interacting protein 3)
- TPT1 (tumor protein, translationally-controlled 1)
- NEBL (nebulette)
- RANBP17 (RAN binding protein 17)
- ANXA5 (annexin A5)
- OSMR (oncostatin M receptor)
- LRRTM4 (leucine rich repeat transmembrane neuronal 4)
- SESN2 (sestrin 2)
- CITED2 (Cbp/p300 interacting transactivator with ED-rich tail 2)
- ANKRD12 (ankyrin repeat domain 12)
- FLNA (filamin A)

Decreased expression (100):
- TMSB10 (thymosin beta 10)
- AREG (amphiregulin)
- VIM (vimentin)
- NPM1 (nucleophosmin 1)
- PTMA (prothymosin alpha)
- FTL (ferritin light chain)
- CXADR (CXADR cell adhesion molecule)
- HNRNPH1 (heterogeneous nuclear ribonucleoprotein H1)
- ERBB4 (erb-b2 receptor tyrosine kinase 4)
- EIF1 (eukaryotic translation initiation factor 1)
- ARL6IP1 (ARL6 interacting reticulophagy regulator 1)
- ZBTB20 (zinc finger and BTB domain containing 20)
- KDM3A (lysine demethylase 3A)
- MGAT4C (MGAT4 family member C)
- CLDN1 (claudin 1)
- EDN1 (endothelin 1)
- ARB2A (ARB2 cotranscriptional regulator A)
- OXR1 (oxidation resistance 1)
- ECT2 (epithelial cell transforming 2)
- NEK7 (NIMA related kinase 7)
- CPOX (coproporphyrinogen oxidase)
- RPS12 (ribosomal protein S12)
- EIF2AK1 (eukaryotic translation initiation factor 2 alpha kinase 1)
- CHD1 (chromodomain helicase DNA binding protein 1)
- BIRC6 (baculoviral IAP repeat containing 6)
- RPL19 (ribosomal protein L19)
- RPS24 (ribosomal protein S24)
- RBM39 (RNA binding motif protein 39)
- TAF1D (TATA-box binding protein associated factor, RNA polymerase I subunit D)
- ZNF217 (zinc finger protein 217)
- CARD16 (caspase recruitment domain family member 16)
- YBX1 (Y-box binding protein 1)
- HERC4 (HECT and RLD domain containing E3 ubiquitin protein ligase 4)
- TMEM131 (transmembrane protein 131)
- OGA (O-GlcNAcase)
- AKAP9 (A-kinase anchoring protein 9)
- SYT1 (synaptotagmin 1)
- ZNF292 (zinc finger protein 292)
- CALM2 (calmodulin 2)
- RPL26 (ribosomal protein L26)
- KLHL24 (kelch like family member 24)
- SPAG9 (sperm associated antigen 9)
- NAP1L1 (nucleosome assembly protein 1 like 1)
- SF3B2 (splicing factor 3b subunit 2)
- MARCHF6 (membrane associated ring-CH-type finger 6)
- SEC31A (SEC31 homolog A, COPII component)
- OSBPL8 (oxysterol binding protein like 8)
- SLC2A3 (solute carrier family 2 member 3)
- BRWD1 (bromodomain and WD repeat domain containing 1)
- RPS5 (ribosomal protein S5)
- NIPBL (NIPBL cohesin loading factor)
- ASH1L (ASH1 like histone lysine methyltransferase)
- USP15 (ubiquitin specific peptidase 15)
- HNRNPU (heterogeneous nuclear ribonucleoprotein U)
- PJA2 (praja ring finger ubiquitin ligase 2)
- RPS3 (ribosomal protein S3)
- LRPPRC (leucine rich pentatricopeptide repeat containing)
- CELF2 (CUGBP Elav-like family member 2)
- EIF4A2 (eukaryotic translation initiation factor 4A2)
- ARHGAP12 (Rho GTPase activating protein 12)
- NF1 (neurofibromin 1)
- CDK6 (cyclin dependent kinase 6)
- RPL5 (ribosomal protein L5)
- QKI (QKI, KH domain containing RNA binding)
- USP9X (ubiquitin specific peptidase 9 X-linked)
- CEP95 (centrosomal protein 95)
- ZNF804A (zinc finger protein 804A)
- PUM2 (pumilio RNA binding family member 2)
- TAX1BP1 (Tax1 binding protein 1)
- PTMS (parathymosin)
- THOC1 (THO complex subunit 1)
- THOC2 (THO complex subunit 2)
- VMP1 (vacuole membrane protein 1)
- CCT4 (chaperonin containing TCP1 subunit 4)
- HNRNPA2B1 (heterogeneous nuclear ribonucleoprotein A2/B1)
- DKK1 (dickkopf Wnt signaling pathway inhibitor 1)
- POU2F1 (POU class 2 homeobox 1)
- AHNAK (AHNAK nucleoprotein)
- AP3S1 (adaptor related protein complex 3 subunit sigma 1)
- SBNO1 (strawberry notch homolog 1)
- PTGES3 (prostaglandin E synthase 3)
- LMO7 (LIM domain 7)
- PLK2 (polo like kinase 2)
- RPL31 (ribosomal protein L31)
- FBXO11 (F-box protein 11)
- RLF (RLF zinc finger)
- ATP5F1B (ATP synthase F1 subunit beta)
- RPL32 (ribosomal protein L32)
- MON2 (MON2 regulator of endosome-to-Golgi trafficking)
- SPIDR (scaffold protein involved in DNA repair)
- USP34 (ubiquitin specific peptidase 34)
- DHX36 (DEAH-box helicase 36)
- MDM2 (MDM2 proto-oncogene)
- MAP3K2 (mitogen-activated protein kinase kinase kinase 2)
- STAU1 (staufen double-stranded RNA binding protein 1)
- SQSTM1 (sequestosome 1)
- COPB2 (coat protein complex I subunit beta 2)
- CRISPLD1 (cysteine rich secretory protein LCCL domain containing 1)
- AKT3 (AKT serine/threonine kinase 3)
- PPM1D (protein phosphatase, Mg2+/Mn2+ dependent 1D)
